# PIM2

Organism: Homo sapiens
Source: Harmonizome dataset LINCS L1000 CMAP CRISPR Knockout Consensus Signatures
Set type: gene perturbation
Association: gene-gene associations by differential expression of gene A following perturbation of gene B
Measurement: gene expression by L1000 assay

Pim-2 proto-oncogene, serine/threonine kinase. This gene encodes a protooncogene that acts as a serine/threonine protein kinase. Studies determined the encoded protein functions to prevent apoptosis and to promote cell survival.[provided by RefSeq, Nov 2009] (NCBI Entrez Gene Database, 11040)

Increased expression (250):
RPS4Y1, CXCL14, AQP3, EIF1AY, KDM5D, HOPX, KCNJ16, FABP7, DDX3Y, LCK, MBOAT7, SLC1A1, ALDH5A1, IKBKE, LY75, NEBL, LGMN, KRAS, DNAJC12, ASS1, NRIP3, CXADR, ADD3, RFTN1, TCTA,
PTN, ASCL1, CD59, SPOCK2, CDH1, PADI2, ABCG2, BBOX1, SPRY4, MSMO1, HOMER1, IER5, SLC47A1, TACSTD2, TFPI2, LEPROT, GTPBP8, LY96, COG2, DDX11, USP9Y, FKBP11, SGCG, DENND2D, TMEM158,
DENND1B, SPON2, SEL1L3, RHOC, TMEM176B, FCGBP, IL6R, CD58, TMEM176A, IFI27, SLC34A2, VWA5A, MME, PROM1, KLF6, SCNN1B, RCAN1, ALDH8A1, LRP4, PIPOX, YBX3, CHAC1, RORA, SPINK2, CEMIP,
COG7, RAB25, F12, LAMP3, NKX2-1, HSPA2, EDN3, CLPX, CHRNA1, BRINP3, IFIT1, SAT1, SNAP25, NRN1, A2M, CPM, CDH3, TIMM9, SLC4A4, ARHGDIB, TMEM255A, LORICRIN, ISG15, PTPRZ1, ZNF331,
ACP5, PLPPR4, RAP2A, PDZK1IP1, GRIA1, SLC6A1, SDC1, LBH, CSPG5, CD52, ATOX1, LDB2, ABHD2, TAGLN2, HAL, AMMECR1, DIO1, PRUNE2, PCSK1, TSPAN12, BSDC1, LGALS9, BHMT, CDKN1B, GDPD5,
SCN3A, NELL2, CD27, PPP2R5E, SLC12A1, GAD1, SWAP70, TOMM20, CAST, GPM6B, LPP, NES, CYB5A, SUCLG2, CDKN1A, DPEP1, DLK1, OXTR, MICAL2, GPR137B, FZD1, SEMA5A, HPRT1, KRT1, IL2RG,
MT1H, CDH10, CREB3L1, MARCKSL1, SPINT1, TAPBP, SCO2, KLF10, PODXL, VGF, PELI1, PPBP, IFI16, POLR1D, CH25H, MT1X, SFXN3, SORD, CXCL13, PCSK1N, COPS7A, TTTY15, GGH, APOBEC3B, SORBS2,
SLC15A2, VIM, LAT2, TUBB2A, MVP, GBA3, RRAS2, GLYAT, CXCL8, CNR1, TFPI, PAEP, MT1HL1, KL, DMAC2L, PPARGC1A, ASMTL, INAVA, BAG3, NEDD9, VEGFA, PRR5, BAMBI, CST1, PTEN,
TYRP1, ELMO3, MAP9, RGS4, KCNN2, CX3CL1, CA10, MYH3, UFM1, VAMP1, CYP4A11, ISG20, PTPRO, CD99, CNTN1, PLK1, SYNJ2BP, DHRS7, MREG, PCCA, PSMB8, CD1E, CALB1, TNFAIP3, BPHL,
SELL, USP18, TOX, PDLIM2, XPO7, EPHA4, PSAP, SMURF2, S100A11, NDE1, SELENOW, APOC2, CLDN8, ACSL6, KRT2, NTRK2, ZNF22, AZIN1, ADGRF5, AGRN, BMP7, NPM3, TENM1, RASGRP2, RNF128

Decreased expression (249):
PCNA, AKR1C3, LYZ, ANXA3, GABRE, MECOM, AGR2, XIC, S100A8, AKR1C2, GOLM1, TCN1, PLIN1, TPD52L1, SOX9, MMP2, ZW10, S100A9, ADIPOQ, DNAJA3, SMC1A, MYRF, PTGIS, AKR1C1, S100P,
BTBD3, STK39, FABP4, MS4A3, F13A1, ALDH1A3, DDR2, DEFA4, CSTA, PMP22, ZNF423, ACSL1, EIF4G1, ELANE, FBLN1, PFKFB3, CEACAM8, FBN1, CRNKL1, CLU, TMSB15A, ANPEP, CST3, GPC3, S100A4,
ELP1, CADM1, PPP1R3C, SFRP1, NUPR1, CDC42, SAP30, TGFBR2, MN1, CPE, CD14, CAMP, IGFBP5, AKR1B10, CFD, VEGFC, RESF1, ZNF532, SLC16A1, ITGA6, SELENOP, SERPINE2, DHRS3, GALNT12, CDR2L,
LOX, CTSG, FUCA1, MFAP4, TFF1, EFEMP1, PDGFC, ATP9A, TPSAB1, HOXB6, SEMA3C, CIDEC, PITX1, AOPEP, MFAP5, DPT, CRISP3, HK2, ADIRF, MS4A4A, PLBD1, PLOD2, PTGER3, OLFM4, LTF,
CPD, SCGB1D2, KIF1B, ELN, CDS2, CA2, COL15A1, TWIST1, CEACAM6, ACKR3, KRT18, POLR2D, CRYBG3, TENT4A, ESPL1, FADS3, RTN3, RRBP1, FHL1, BPI, PANK2, MMP8, TRIB3, CD163, MMP9,
CENPE, MEIS2, CAV1, IDH3B, TMPRSS4, S100A12, SYNM, FLNB, PCLAF, SNRPB, EMP3, GAB2, G0S2, ST18, COMP, PLCB1, CXCL10, COL5A1, CD320, CD36, PPARG, GSN, RNF144A, MAFB, UAP1,
TRIM16, ZDHHC13, PLCB4, PROCR, ALDH1A1, TYMS, NHERF1, TOB1, ABCC1, MNDA, RIN2, PFKP, FCER1G, RNF130, TMEM230, RPS6KA5, RARRES2, GATA6, LOXL2, PAFAH1B1, HUWE1, PMM2, SLIT2, WTAP, C1QA,
STT3A, LHFPL2, YAP1, GATA2, VSIG4, ANO1, SFRP4, PCOLCE, H1-0, JADE3, SERPINB2, TNFAIP8, CRIP2, CCP110, PRC1, LEP, PHACTR2, SLC31A2, REC8, SMARCA4, TSC2, PGD, ROR1, FSTL3, NCOA6,
DGKD, SLC6A8, COL14A1, CHKB, SUPV3L1, ZCCHC14, COX7A1, NOP56, SNX5, DEPTOR, DUSP1, LEPR, SOD2, WT1, CLC, ARL4C, CASK, ASPH, CPB1, MYOF, HERC2, RNASE3, KRT17, PLAGL2, CFB,
ATRN, PNN, DMXL2, CLGN, CDK2AP2, PTK2, SCD5, PPIC, C3, COG5, KCNN4, SOX17, CDA, CARMIL1, ACACB, GOLGA4, ADGRL2, MKKS, RAB23, SUV39H1, ACLY, CNN3, HYOU1, STXBP6

Link: https://ncbi.nlm.nih.gov/gene/11040
